Organism: Homo sapiens
Source: Harmonizome dataset LINCS L1000 CMAP Signatures of Differentially Expressed Genes for Small Molecules
Set type: small molecule perturbation
Association: gene-small molecule associations by differential expression of gene following small molecule perturbation
Measurement: gene expression by L1000 assay

Increased expression (35):
1060P11.3, APBB2, ARMCX1, CASP7, CCL20, CHI3L1, CSGALNACT2, EDN1, EIF5A, FLNA, G0S2, H2AC6, H2BC5, HERPUD1, JUP, KLF10, KRT7, MT1E, MT1F, MT1H, MT1HL1, MT1X, MT2A, MYO1B, NAV2,
NPY1R, PDXK, PIEZO1, PLSCR3, PPM1H, RNF167, SMYD2, STX1A, TACSTD2, TXNDC9

Decreased expression (51):
ABCB1, ADAM28, ADAMTS1, ADIRF, AKAP12, ALDH1A1, ALDH1A3, C1S, CCL2, CD200, CDC45, CLIC4, CYP3A5, DACH1, DCN, DERA, DPYSL3, ENPP2, ERAP2, EZR, FOXF1, GSTA1, H3-3B, HOXA5, HSPB8,
ID4, IGFBP6, KLF4, LAMA4, LGALS2, LOC100505650, MAF, MAP3K5, ME1, MYH11, PDZK1, PIN1, PLA2G2A, PLPP1, PMP22, PRAME, PTGDS, RGS1, RUFY3, SASH1, SCRG1, SLC27A2, SPON1, TCF4, TMEM47,
ZBTB20

Set: BRD-K30849099_-666_HA1E_6.0_h_10.0_um
